# PPP4R1

Organism: Homo sapiens
Source: CM4AI KOLF21J CRISPRi Gene Perturbation Atlas, Harmonizome

Up-regulated genes (213):
A1CF, ABCG4, ACTR3C, ADAT3, ADGB, ADRB1, AEBP1, AMBN, ANKRD62, ARHGAP33, ARHGAP36, ARHGAP42, ARMCX4, ARSD, ASCL2, ASPA, ATF7, ATP13A4, AWAT1, BMP3, C17orf78, C3orf22, C3orf80, CARD18, CATSPER3,
CATSPERZ, CBLN3, CCDC78, CCDC81, CD19, CD28, CD300LF, CD8B, CFHR3, CIMAP1D, CIMAP2, CLDN16, CNTN6, COXFA4L3, CPA3, CPSF6, CRTAM, CTSF, DAPK3, DEFB107B, DENND1A, DLK2, DMRTC1B, DUSP9, EBF2,
EFS, ELOVL3, ENOPH1, EPHX4, ERICH6B, EXD1, F2RL3, FAM181B, FAM237B, FAM43B, FAM90A26, FBXL13, FBXO47, FCGR2B, FGF10, FGL2, FPR2, FREY1, GABRB2, GIGYF1, GOLGA6L7, GOLGA8H, GOLGA8N, GPR101, GPR52,
GPR62, GUCA1C, GYPB, HEPACAM, HRH4, HSD3B7, HSPA1L, IDI2, IL31RA, IL37, ITGB7, KCND3, KLF4, KLHL6, KLK5, KNL1, KPNA5, KRT78, LCN12, LCN15, LGALS2, LILRA6, LOC124900192, LRRC38, MAB21L2,
MAG, MAL, MAP1LC3C, MAP2K5, MEIG1, MFAP5, MGST2, MIA, MKI67, MORC1, MPHOSPH8, MRPS30, MS4A7, MSANTD4, MT2A, MYL3, MYL4, MYPN, NDUFA1, NEUROD2, NOVA1, NPC1L1, NSUN3, NT5C2, ODAD2,
OLFML1, OR14J1, OR51M1, OR56B1, OR6J1, OTOP2, OTOS, P2RY14, P2RY6, PCDHAC2, PCDHB6, PCDHGA7, PCDHGB3, PCOLCE2, PGAM4, PHGR1, PIK3R6, PLA2G4E, PLEKHG4, PLXDC2, PMP2, POPDC2, POTEI, PPP1R27, PPP1R3G,
PPP2CA, PRH2, PRODH, PRSS41, PRSS57, PRXL2A, PTDSS2, RAP1GAP, RASSF6, RBP4, RCVRN, REN, RGSL1, RHBDD3, RNASE9, RP1, SCG2, SCHIP1, SCN10A, SCNN1B, SCNN1G, SCRT2, SDR16C5, SERINC4, SERPINB3,
SH3TC1, SH3TC2, SIAH3, SIRAL2, SLC6A12, SLC7A4, SMIM31, SPG7, SPMAP2L, SPTBN1, SRL, STRN, SYNPR, SYTL4, TBX3, TEX29, TEX48, TMCC1, TMEM121, TMEM150B, TMEM217, TNFRSF19, TRIM72, TSPAN1, TSPAN8,
TTC17, TXNDC8, UPK3BL2, UTS2B, VSX2, ZDHHC11B, ZNF114, ZNF556, ZNF593OS, ZNF711, ZNF831, ZP2, ZRSR2
